Gene set: BC-32-DI69_0.1uM
Species: Homo sapiens
Database: Harmonizome dataset NIBR DRUG-seq U2OS MoA Box Gene Expression Profiles
Description: Dose=0.1uM, 7-(4-Chlorophenyl)-6-isopropyl-2,3-dihydro-1H-1-aza-4,5-dioxa-phenanthren-8-one targeting TRPV1 (Novartis, 16749811)
Link: https://pubchem.ncbi.nlm.nih.gov/compound/16749811
Set type: drug perturbation
Association: gene-drug perturbation associations by differential expression of gene following drug perturbation
Measurement: gene expression by RNA-seq

Increased expression (3):
- TMSB10 (thymosin beta 10)
- RPL38 (ribosomal protein L38)
- RPLP2 (ribosomal protein lateral stalk subunit P2)

Decreased expression (1):
- RBPJ (recombination signal binding protein for immunoglobulin kappa J region)
